Organism: Homo sapiens
Source: Harmonizome dataset CM4AI KOLF21J CRISPRi Gene Perturbation Atlas
Set type: gene perturbation
Association: gene-gene perturbation associations by differential expression of gene A following perturbation of gene B
Measurement: gene expression by RNA-seq

Increased expression (276):
LCAT LIPH ADRB2 DCAF4L1 TNNI1 CNTNAP4 RRAD C8orf48 ZNF560 LRRC55 LRRC56 CSTL1 PDE7B ASB14 SLC26A4 SLC26A7 GPR162 IRF7 WDR36 CCIN CAPN11 ACTL8 ATP13A4 ACR GPR6
PLVAP PIGZ TSSK4 MYO7A FGF20 GABRA1 GABRA6 RGPD8 SYNDIG1L CRIP2 TMEM82 PLK5 LONRF2 SPINK13 HBZ SLC44A4 IL2RB CYP26A1 GRIN2C RASSF6 SHISA7 OR2AJ1 C9orf152 SSTR5 MFAP4
GPR20 KCNRG HYKK RFPL3 FAM221B ADGB THRSP GUCY2D PTGER4 RPL3L TDRD9 MRC1 DAO SLC71A2 TBXT DNAI7 VEGFD LORICRIN SMIM40 H3-5 CENATAC GOLM2 GOLGA6L7 GIPC3 HAO2
ARX ZCRB1 CBLIF CLXN TAFA3 SAXO5 LOC114841035 SPATA31F1 RPS21-DT CSP2 LOC124906010 C20orf204 RHEX LHFPL7 TMEM225B GSTT4 FNDC11 SPACDR MYH3 MYH2 ZAR1L FMR1NB VCX3A GLIPR1L2 PRR4
PIWIL1 TOM1 PRRT4 RNF113B HAPLN2 OR2A12 SCRT1 FAM178B GDF6 BEST3 PCDHGC5 ELOVL5 FMO3 SMLR1 TMPRSS3 ACTL6A SELL BCO2 TMEM170B PRDM7 MLANA CSAG1 CDKL4 PRG4 MEOX1
ZIM2 ARL13A DUSP26 GP1BB BAIAP3 LRCOL1 ITGA11 PTPN22 SRRM5 UTS2R TUBA8 CRYBA4 CLEC7A NTSR2 INSM1 SIGLEC15 TCF21 SMIM17 FOSB CASS4 CPZ RBM24 IL13RA2 KLK5 FBXO40
AKNAD1 HKDC1 TMED6 CDK20 DNTT FAM209A TBXA2R ODF4 RSPH10B ENTPD2 C11orf16 NPFFR1 PCDHGA2 SYNE3 RAD51C CXCR2 GET4 LCN2 P2RX1 WFDC8 WFDC9 CCDC77 OR2F1 PGR COPB1
ALDH1A1 ADAMTS18 PITX3 ICAM4 SLA2 ASCL2 NLRP9 LPO SHISA3 TCN1 ELL3 SOST SLC17A9 GBX1 ITIH6 PPP1R13B PRR29 GAD2 CYP4A22 SGCZ FGF7 PRR22 MMP13 KCTD4 SLITRK1
TCAP POU3F2 MAEL LPAR2 BCL2L15 C9orf57 SHOX TMIGD2 SLC25A34 PATE1 TMEM253 INSL3 SLC28A1 KCNH6 ANKRD2 CYP2W1 CLPSL2 GPBAR1 MEF2D ANKZF1 RNF121 SLC22A2 ZNF493 ALKBH2 NKAPD1
TSPYL5 CERCAM CDH15 PNPLA5 ABTB2 GAL3ST1 ETV4 SLC27A3 PRPF6 RPS24 SCRN3 INTS5 PLA2R1 ARK2N ZNF329 BTG3 TRAPPC6B KLC3 ABR DBR1 ADK NDUFAF4 AGO4 IRAG1 UBE2D3
SLC27A1 ARB2A RIPOR1 RBM27 HERC2 DDX19B RBFOX1 CAMSAP1 TSG101 ACER3 CAND2 MCAT DNAI3 DCUN1D1 TCEAL9 PPP2R2B BMP7 ROR1 HPS4 PNN EIF1B MRPL18 KMT2E MAPK14 CD163L1
NAA16

Decreased expression (130):
- ALDH2 (aldehyde dehydrogenase 2 family member)
- SWSAP1 (SWIM-type zinc finger 7 associated protein 1)
- HSDL1 (hydroxysteroid dehydrogenase like 1)
- TXK (TXK tyrosine kinase)
- KLKB1 (kallikrein B1)
- PLAT (plasminogen activator, tissue type)
- ASAP2 (ArfGAP with SH3 domain, ankyrin repeat and PH domain 2)
- SPAG17 (sperm associated antigen 17)
- GTF2F1 (general transcription factor IIF subunit 1)
- SLC22A5 (solute carrier family 22 member 5)
- SLC5A2 (solute carrier family 5 member 2)
- MYCN (MYCN proto-oncogene, bHLH transcription factor)
- FGD5 (FYVE, RhoGEF and PH domain containing 5)
- PROKR2 (prokineticin receptor 2)
- SMIM1 (small integral membrane protein 1 (Vel blood group))
- ZNF805 (zinc finger protein 805)
- LACC1 (laccase domain multifunctional purine nucleosidase 1)
- FUT4 (fucosyltransferase 4)
- NOXA1 (NADPH oxidase activator 1)
- KAT8 (lysine acetyltransferase 8)
- IFI6 (interferon alpha inducible protein 6)
- CFAP300 (cilia and flagella associated protein 300)
- CFAP91 (cilia and flagella associated protein 91)
- CACNB4 (calcium voltage-gated channel auxiliary subunit beta 4)
- KLHL17 (kelch like family member 17)
- IL6ST-DT (IL6ST divergent transcript)
- ZNF487 (zinc finger protein 487)
- SLC35A1 (solute carrier family 35 member A1)
- CFAP144 (cilia and flagella associated protein 144)
- PGCKA1 (PDCD10 and GCKIII kinases associated 1)
- PURB (purine rich element binding protein B)
- TBC1D9 (TBC1 domain family member 9)
- CCDC22 (CCC complex scaffolding subunit CCDC22)
- SMN1 (survival of motor neuron 1, telomeric)
- TMEM178B (transmembrane protein 178B)
- NRXN3 (neurexin 3)
- CACNA1A (calcium voltage-gated channel subunit alpha1 A)
- EFCAB8 (EF-hand calcium binding domain 8)
- CDH12 (cadherin 12)
- HIPK3 (homeodomain interacting protein kinase 3)
- ARHGEF11 (Rho guanine nucleotide exchange factor 11)
- SLC1A4 (solute carrier family 1 member 4)
- PDE8A (phosphodiesterase 8A)
- ZFHX2 (zinc finger homeobox 2)
- LRRC42 (leucine rich repeat containing 42)
- MYL9 (myosin light chain 9)
- ZDHHC17 (zDHHC palmitoyltransferase 17)
- TNS1 (tensin 1)
- CNTRL (centriolin)
- ZNF75D (zinc finger protein 75D)
- FMO1 (flavin containing dimethylaniline monoxygenase 1)
- ADGRG3 (adhesion G protein-coupled receptor G3)
- KY (kyphoscoliosis peptidase)
- SNPH (syntaphilin)
- BAAT (bile acid-CoA:amino acid N-acyltransferase)
- RAPSN (receptor associated protein of the synapse)
- BRINP3 (BMP/retinoic acid inducible neural specific 3)
- APOBEC3G (apolipoprotein B mRNA editing enzyme catalytic subunit 3G)
- ODAD1 (outer dynein arm docking complex subunit 1)
- IQCJ (IQ motif containing J)
- CPED1 (cadherin like and PC-esterase domain containing 1)
- ELMO3 (engulfment and cell motility 3)
- ACCS (1-aminocyclopropane-1-carboxylate synthase homolog (inactive))
- PPARG (peroxisome proliferator activated receptor gamma)
- HPCAL4 (hippocalcin like 4)
- STKLD1 (serine/threonine kinase like domain containing 1)
- LMO2 (LIM domain only 2)
- ENPP3 (ectonucleotide pyrophosphatase/phosphodiesterase 3)
- FAM78A (family with sequence similarity 78 member A)
- FBLN7 (fibulin 7)
- ARHGAP30 (Rho GTPase activating protein 30)
- C10orf105 (chromosome 10 open reading frame 105)
- LCP1 (lymphocyte cytosolic protein 1)
- WBP2NL (WBP2 N-terminal like)
- SLC24A4 (solute carrier family 24 member 4)
- GLB1 (galactosidase beta 1)
- ZC3H12A (zinc finger CCCH-type containing 12A)
- CLEC4C (C-type lectin domain family 4 member C)
- IL11 (interleukin 11)
- GTF2A1L (general transcription factor IIA subunit 1 like)
- CFD (complement factor D)
- EPHA10 (EPH receptor A10)
- MXRA5 (matrix remodeling associated 5)
- CDH26 (cadherin 26)
- TRPM6 (transient receptor potential cation channel subfamily M member 6)
- FGF4 (fibroblast growth factor 4)
- FAM161B (FAM161 centrosomal protein B)
- NTNG2 (netrin G2)
- GTPBP4 (GTP binding protein 4)
- DGAT2 (diacylglycerol O-acyltransferase 2)
- RTP1 (receptor transporter protein 1)
- CNKSR2 (connector enhancer of kinase suppressor of Ras 2)
- NOTCH1 (notch receptor 1)
- NRIP3 (nuclear receptor interacting protein 3)
- CDC23 (cell division cycle 23)
- LRRC37A (leucine rich repeat containing 37A)
- HTRA1 (HtrA serine peptidase 1)
- ACSM3 (acyl-CoA synthetase medium chain family member 3)
- TUSC2 (tumor suppressor 2, mitochondrial calcium regulator)
- ZNF778 (zinc finger protein 778)
- SUCLA2 (succinate-CoA ligase ADP-forming subunit beta)
- SFI1 (SFI1 centrin binding protein)
- SAXO1 (stabilizer of axonemal microtubules 1)
- COL9A3 (collagen type IX alpha 3 chain)
- RALYL (RALY RNA binding protein like)
- BCAR1 (BCAR1 scaffold protein, Cas family member)
- CHST7 (carbohydrate sulfotransferase 7)
- SLC13A4 (solute carrier family 13 member 4)
- SCTR (secretin receptor)
- H2AC12 (H2A clustered histone 12)
- MAFK (MAF bZIP transcription factor K)
- TCAIM (T cell activation inhibitor, mitochondrial)
- GPA33 (glycoprotein A33)
- ID4 (inhibitor of DNA binding 4)
- KDM6B (lysine demethylase 6B)
- SULT1C2 (sulfotransferase family 1C member 2)
- HEY1 (hes related family bHLH transcription factor with YRPW motif 1)
- CHRNA9 (cholinergic receptor nicotinic alpha 9 subunit)
- PADI2 (peptidyl arginine deiminase 2)
- AP4B1 (adaptor related protein complex 4 subunit beta 1)
- GP6 (glycoprotein VI platelet)
- ALDH6A1 (aldehyde dehydrogenase 6 family member A1)
- MTF1 (metal regulatory transcription factor 1)
- ARHGAP23 (Rho GTPase activating protein 23)
- EPG5 (ectopic P-granules 5 autophagy tethering factor)
- DUSP22 (dual specificity phosphatase 22)
- NUP107 (nucleoporin 107)
- ASH2L (ASH2 like, histone lysine methyltransferase complex subunit)
- FZD5 (frizzled class receptor 5)
- MRPS27 (mitochondrial ribosomal protein S27)

Gene set: POC1A
POC1 centriolar protein A. POC1 proteins contain an N-terminal WD40 domain and a C-terminal coiled coil domain and are part of centrosomes. They play an important role in basal body and cilia formation. This gene encodes one of the two POC1 proteins found in humans. Mutations in this gene result in short stature, onychodysplasia, facial dysmorphism, and hypotrichosis (SOFT) syndrome. [provided by RefSeq, Sep 2012] (NCBI Entrez Gene Database, 25886)
